Organism: Homo sapiens
Source: Enrichr library L1000 Kinase and GPCR Perturbations
Set type: genes differentially expressed after knockdown, knockout, mutation or overexpression of the named gene
Resource: https://clue.io/

Up-regulated or higher (300):
A4GNT, ACOX3, ACSBG2, ACTR5, ADAM30, ADCYAP1R1, ADGRB3, AFAP1, AHI1, AKAP5, ALX3, ANKMY1, ANKRD34C, BAIAP2L2, BBS9, BCL2, BLVRA, BMP3, BTBD8, BTG4, BTN2A2, CAMK4, CATR1, CCDC40, CCIN,
CCT3, CCT6A, CD247, CDADC1, CDC73, CDH22, CDH9, CDIP1, CEACAM21, CEBPD, CEP104, CFAP46, CFAP74, CHRM4, CNGA3, CNOT9, CNR1, COPS8, CTDP1, DDX43, DELEC1, DLC1, DLG2, DLGAP2, DNAI4,
DOK3, DRD3, EBNA1BP2, EFCAB6, EIF2B4, ELK4, EPHA5, EPM2A, EXOC6B, FAM13C, FAM182B, FAM204A, FAM224A, FAM234B, FBXO22, FES, FEZF2, FKBP6, FLJ11292, FOXN3-AS2, GABRA3, GADD45A, GBX1, GCKR, GLRA1,
GMPS, GNA12, GNAT3, GP6, GPR135, GPR22, GPR4, GPR45, GPR75, GRIA3, GRIP1, GRK4, GRM5, GRTP1, H4C7, HESX1, HNRNPA3P1, HNRNPD, HOXB8, HR44, HRH2, HTR1D, ID2B, IFNA6, IFNW1,
IFT38, IFT56, IGF2BP2, IL3, IQSEC2, IRGQ, KCNA10, KCNAB3, KCNJ14, KCNMB3, KIAA1661, KIF17, KIR3DX1, KLHL26, KLHL35, LCOR, LDHAL6B, LDHC, LIG3, LILRB4, LINC00588, LINC00837, LINC01558, LOC100093698, LOC100131298,
LOC51145, LPGAT1, LRAT, LRTM1, MAGIX, MAML3, MAPK1IP1L, MC5R, MCM9, MEAK7, MERTK, MMP26, MORC1, MPIG6B, MROH7, MRPL19, MSH4, MTHFD2, MTMR7, MTNR1A, MTNR1B, MYEF2, MYO3A, MYO7B, NACA2,
NCBP1, NEUROD2, NF2, NFKBIB, NOL10, NOLC1, NOP14, NPAP1, NPHP1, NPPC, NPVF, NPY2R, NUFIP1, NUMB, NYX, OCLM, OLAH, OPN1SW, OR1G1, OR2F1, OR3A1, OR7E24, OSGIN2, OTUD4, PARP1,
PAX4, PCDHB17P, PDCL, PDE12, PDE6C, PGAM1, PGRMC1, PHF14, PHF24, PITPNM3, PKDREJ, PLSCR2, PMFBP1, PNLIPRP2, POLR1F, PPBPP2, PPP1R2, PPP2R5A, PRDM13, PREX2, PRKACG, PRKCH, PRKD1, PRM1, PRO2964,
PRPS1L1, PSG11, PUF60, QTRT2, RAB6B, RAP1GAP, RAVER2, RBFA, RBM19, RBM34, RBMXL2, RCAN3, RGS12, RIC3, RNF17, RPGRIP1L, RPL10L, RPL23A, RPL41, RPS23, RXFP3, SARDH, SCP2, SENP5, SHCBP1L,
SIK2, SLC24A2, SLC25A30, SLC4A1AP, SLC5A4, SLC66A3, SLC6A2, SLC7A4, SLC8A1, SMIM14, SOCS7, SOX30, SPAM1, SPATA31F2P, SPIDR, SSUH2, SSX7, STAG3L4, STXBP2, STXBP5L, SUV39H2, SUZ12, SYN3, SYT12, TAS2R7,
TCP10L, TDRKH, TFIP11, TIMM17A, TMA16, TNFRSF9, TNP2, TPT1, TRHR, TRPC3, TRPC5, TRPM1, TSBP1, TSKS, TSNAXIP1, TSSK2, TTLL5, TTTY2, TULP2, UBE2C, URB1, USH2A, USP27X, USP53, VENTXP1,
VPS41, VPS53, VWA7, WNT3, WWC1, ZFP2, ZIC4, ZNF137P, ZNF154, ZNF200, ZNF221, ZNF254, ZNF257, ZNF280A, ZNF280B, ZNF391, ZNF471, ZNF484, ZNF510, ZNF614, ZNF639, ZNF749, ZNF81, ZNF839, ZSWIM1

Down-regulated or lower (300):
PIAS1, U2AF2, MAP3K10, MLH1, TMEM259, EPOR, PLOD3, KRTAP2-4, ART1, ZDHHC24, KRTAP1-3, PEX19, GPC1, PNPLA2, ASMT, GUCA1B, VAC14, SLC18A3, CAPN5, CIRBP, HLA-DOA, RHCE, TIMELESS, SH3BGRL3, ATP2B3,
LOC440792, RPS27, NIT1, HS6ST1, PDE11A, IMPG2, LOC100507424, LINC03124, PLA2G3, PIWIL2, ZNF3, RXRB, RGR, CACFD1, IKZF3, POM121, PFKFB1, POLR2L, ZNF155, NFE2L1, H2AX, SOX3, KLF12, CYP2A7, PROZ,
WIZ, KIR2DL1, DAG1, CLCNKB, FLJ13224, NUDT18, ELK1, EPHB2, ITFG2, ATF7, CBX8, MYH14, PGP, CCZ1, HNF4A, ARPC4, OR3A2, EXOC1, CEND1, RARG, PEX10, CD33, NKX6-1, PCDHA2, LOC400084,
SIRT5, KRT35, NCR2, ANAPC15, ATF7IP, BBS10, PAPPA2, LLGL1, RBBP9, P2RX3, CTDSP2, OR12D3, IFNA21, TOM1L2, EPHA3, PCDHGA3, ARHGAP1, INKA2, TAF9B, FIS1, BMP8A, NAA60, ERC2-IT1, RPL30, MAU2,
MUC8, S100A13, ALOXE3, TRMT44, GRM2, GPAA1, GFUS, VRTN, PPP5C, BCL2L11, CYP4A22, CEBPE, ICOSLG, SOX2, GRM1, FGF6, KCNA4, TMPRSS5, KRT83, JRK, PPARA, SFRP5, CDC14A, TP63, PHLDB1,
OR2B6, CHAT, LIMD1, HRH3, GJB4, MOGAT2, GOSR2, SNX29, YIPF2, SLC66A1, SMPD1, SQSTM1, PBX2, KNL1, DBP, ABCA6, DLX6, GJB3, DUX1, UBAP2L, IGHG1, ZNF355P, KALRN, CFL1, RTL8C,
PTPRS, SLC35F6, DUSP4, ARHGAP35, RPS13, LSS, TAF6, ADGRF1, RNF5, CCDC85B, RPS15, OR1A1, ATG16L1, ATF6B, MLL4, ASIC4, PXN, VPS52, CASR, SLC12A4, WDR55, CACNG4, ZFPL1, MAP3K7, SEC14L3,
CCDC144A, LOC100129250, PIK3C2G, CACNA1F, ZBTB7B, RPL32, MASP2, SLCO5A1, MMP27, DIAPH2-AS1, RPS14, S100A4, NECTIN1, ART4, HES2, STAT2, PFKFB4, GNPDA1, APOL5, RRAGA, THTPA, ADAMTS20, FGF8, PCDHGA11, RPL7A,
CASKIN2, EIF4EBP1, ZER1, RPL18, SIM1, PAK4, DIPK2B, CYP4A11, TECTA, NDUFB7, TAAR5, CDKL5, SPAG5, TBL1Y, BORCS6, MGAT4B, APOF, VPS37A, TSG101, LMF2, PRRX2, VPS33A, HR, MC2R, HACL2,
PLEC, MUL1, FCER2, NEU3, TBX5, CHRM2, EPO, MPC2, ATXN2L, CTSD, ATXN7L1, LFNG, C6orf15, LRRN2, ATG10, CLOCK, ITGB1, OSBPL7, RHO, RAB3GAP2, HTR6, LOC57399, LCAT, MARK2, CNTN5,
CBX2, ATP8B2, FGF5, MTHFR, H6PD, SLC5A7, RHPN1-AS1, PRSS23, COTL1, MTRF1L, POFUT2, RPLP0, ORC3, CTNNBIP1, PAK6, KRT37, MMP20, CPTP, NR2F6, GFRA4, PCDHGB6, H4C13, MIR600HG, EPHB1, ADD2,
RPS3A, OGA, QTMAN, SLC37A4, DCAF15, MPZ, FCN2, TAOK2, SH3TC2, WDR83OS, ONECUT1, KSR1, NDOR1, GGA3, BICDL1, AQP2, RPS10, IGF1R, PEX16, RAPGEF1, SNX29P2, MMP24, C5AR2, PLK1, GRK2

Gene set: TYK2 knockdown 96h A375
